Gene list: CPC004 VCAP 24H-donepezil hydrochloride-10.0
Species: Homo sapiens
Database: Enrichr library LINCS L1000 Chem Pert
Set type: genes differentially expressed after treatment with a drug or compound
Resource: https://clue.io/

Up-regulated or higher (19):
- ADAMTS7 (ADAM metallopeptidase with thrombospondin type 1 motif 7)
- AMACR (alpha-methylacyl-CoA racemase)
- APBB2 (amyloid beta precursor protein binding family B member 2)
- ARHGEF3 (Rho guanine nucleotide exchange factor 3)
- ASF1B (anti-silencing function 1B histone chaperone)
- ASGR2 (asialoglycoprotein receptor 2)
- ATRX (ATRX chromatin remodeler)
- BHLHE40 (basic helix-loop-helix family member e40)
- CA5BP1 (carbonic anhydrase 5B pseudogene 1)
- CALU (calumenin)
- CDKN2A (cyclin dependent kinase inhibitor 2A)
- CENPS (centromere protein S)
- DNAJB4 (DnaJ heat shock protein family (Hsp40) member B4)
- HLF (HLF transcription factor, PAR bZIP family member)
- IQGAP1 (IQ motif containing GTPase activating protein 1)
- MVB12B (multivesicular body subunit 12B)
- PLEKHH3 (pleckstrin homology, MyTH4 and FERM domain containing H3)
- PPP2R5E (protein phosphatase 2 regulatory subunit B'epsilon)
- TNFRSF21 (TNF receptor superfamily member 21)

Down-regulated or lower (16):
ABCA1 AFF1 ARID4B CASKIN2 CCL5 CLN3 CREBBP DUSP3 EHMT1 ITPR1 ITPR3 MAPKAPK2 NUP133 PPP2R5D SOX11 TM4SF1
